# GSE101546_2_v_5_setdb1_mouse

Organism: Mus musculus (genes given as human orthologs)
Source: Harmonizome dataset RummaGEO Gene Perturbation Signatures
Set type: gene perturbation
Association: gene-gene perturbation associations by differential expression of genes across RNA-seq samples from NCBI GEO
Measurement: gene expression by RNA-seq

rnaseq th2 wt lymphocytes number culture days 6 strain c57bl/6 setdb1+/+ spleen cd4+ cells vs rnaseq th2 setdb1 ko lymphocytes number culture days 6 strain c57bl/6 / spleen cd4+ cells (RummaGEO, )

Increased expression (45):
- CHD3 (chromodomain helicase DNA binding protein 3)
- PROS1 (protein S)
- ATM (ATM serine/threonine kinase)
- ATAD2 (ATPase family AAA domain containing 2)
- ABCA2 (ATP binding cassette subfamily A member 2)
- MYBL2 (MYB proto-oncogene like 2)
- INTS1 (integrator complex subunit 1)
- DEF8 (differentially expressed in FDCP 8 homolog)
- NEDD1 (NEDD1 gamma-tubulin ring complex targeting factor)
- CPAP (centrosome assembly and centriole elongation protein)
- PDZD8 (PDZ domain containing 8)
- CIP2A (cellular inhibitor of PP2A)
- RBL1 (RB transcriptional corepressor like 1)
- CEP68 (centrosomal protein 68)
- ZNF445 (zinc finger protein 445)
- SMARCC2 (SWI/SNF related BAF chromatin remodeling complex subunit C2)
- SON (SON DNA and RNA binding protein)
- PACSIN2 (protein kinase C and casein kinase substrate in neurons 2)
- RASGRP1 (RAS guanyl releasing protein 1)
- BZW2 (basic leucine zipper and W2 domains 2)
- MORC3 (MORC family CW-type zinc finger 3)
- PDS5A (PDS5 cohesin associated factor A)
- ZC3H18 (zinc finger CCCH-type containing 18)
- LPGAT1 (lysophosphatidylglycerol acyltransferase 1)
- MORC2 (MORC family CW-type zinc finger 2)
- MAPK14 (mitogen-activated protein kinase 14)
- SUPT16H (SPT16 homolog, facilitates chromatin remodeling subunit)
- TCF12 (transcription factor 12)
- SH2D3C (SH2 domain containing 3C)
- RESF1 (retroelement silencing factor 1)
- DOCK2 (dedicator of cytokinesis 2)
- CEP85L (centrosomal protein 85L)
- GON4L (gon-4 like)
- FASN (fatty acid synthase)
- SLC44A2 (solute carrier family 44 member 2 (CTL2 blood group))
- MGAT4A (alpha-1,3-mannosyl-glycoprotein 4-beta-N-acetylglucosaminyltransferase A)
- HDGF (heparin binding growth factor)
- WDR46 (WD repeat domain 46)
- NLRC5 (NLR family CARD domain containing 5)
- DCLK2 (doublecortin like kinase 2)
- MBD1 (methyl-CpG binding domain protein 1)
- DHX9 (DExH-box helicase 9)
- HEG1 (heart development protein with EGF like domains 1)
- TEP1 (telomerase associated protein 1)
- SLC39A6 (solute carrier family 39 member 6)

Decreased expression (239):
NTRK3, CRBN, KLK8, RPL7, SNX18, RPS6, CTLA4, RPLP2, TUBB, RPS17, ATG12, TPI1, AP3S1, EIF4EBP1, EIF3E, RCOR2, RPL19, TGM1, PAIP2, PDK3, PLEKHF1, RPL35, UBE2D3, UQCRH, MPP2,
DARS1, CLPB, GLS2, YPEL5, PLA2G12A, ABHD18, BSG, PFDN1, C1QTNF12, HSPA1A, RPL3, ALKBH2, RRAGD, ITGA7, C9orf72, CDC26, RPS21, BORCS6, RPL4, CST7, SDCBP2, GTF2E2, HSD17B10, KREMEN2, MAP4K3,
PIGQ, NACA, RPSA, RPL37A, DNAJB4, EXOSC8, GBE1, MAP9, ARRB1, CYP11A1, MGARP, QARS1, UFSP2, PSTPIP1, RP9, ADIPOR1, TMED3, DCPS, SMYD3, RPL27A, PROCR, RPLP1, AMZ2, RNF19A, SRGN,
VAMP4, GIPR, CIPC, PTGFRN, NRP2, PPIC, EIF3K, PGAM1, P4HA1, RPL26, RPLP0, RPS24, GATM, RPS23, SLC50A1, NDUFV2, FYRD1, RTRAF, AK4, TXNL1, RPL23, CXCR4, LDHA, PLOD2, ZSCAN12,
MILR1, RPL36, SPG21, PKP2, RPL10A, NDUFA13, DPF1, TSPAN13, P4HB, PRDX5, S100A10, CCNI, VDAC1, ERO1A, RPL17, EPB41L1, RPS9, RPL13A, RPL14, RGCC, TBL2, RPL18, FLOT1, SARS1, RPL34,
DDX50, MRPL30, RABGAP1L, HIGD1A, MTSS1, RPS28, SERPINE1, RGS2, CHMP4B, ANXA4, EIF1B, JMJD6, MALT1, PSMC6, FAU, ARL6IP5, GLA, EEF1A1, SLC2A3, RPL38, RPL11, RPL22, PGK1, TXNL4A, SRA1,
TCEAL9, CCNG2, TGM2, POLR1D, BHLHE41, EEF1G, TMEM106A, IMPA2, SDF4, EEF1B2, SOCS3, CD28, RPL36A, BNIP3L, NRN1, VCPKMT, RPL13, RPS2, SOD1, FAM162A, SPIDR, RPL7A, SERPINF1, GADD45GIP1, S1PR1,
B2M, POLD4, EID1, ALDOC, RPS13, NDRG1, PRXL2C, NPC2, NOAZFP, GDE1, SAP30, RAPGEF5, RPS8, TMEM123, ARPC2, LONP1, IGBP1, ME2, MEI4, DDIT4, UBXN1, ALDOA, RPS3A, MAGED2, MAGED1,
NDUFV3, BNIP3, USE1, RPS15, RPL8, EIF2A, MATK, PPIB, PRELID2, RPL32, PDE4B, IER3IP1, MBOAT2, TENT5C, SFR1, MAP2K1, DNAJB1, CEPT1, ACOT13, RPL15, PARK7, ESM1, CTSB, GIMAP4, IGFBP4,
PKM, PCK2, COX7A2L, BATF, PMVK, CREM, CREBRF, TCP1, TMEM167B, SEMA4F, SMOX, RPL18A, ACBD3, RAB9A

Study: GSE101546
Link: https://rummageo.com/term-search?q=GSE101546
